Gene set: BRD-K77643021
Species: Homo sapiens
Database: Harmonizome dataset LINCS L1000 CMAP Chemical Perturbation Consensus Signatures
Set type: small molecule perturbation
Association: gene-small molecule associations by differential expression of gene following small molecule perturbation
Measurement: gene expression by L1000 assay

Increased expression (78):
- PLCB3 (phospholipase C beta 3)
- ENOSF1 (enolase superfamily member 1)
- CACNA1B (calcium voltage-gated channel subunit alpha1 B)
- RAB11FIP2 (RAB11 family interacting protein 2)
- MORN1 (MORN repeat containing 1)
- TULP1 (TUB like protein 1)
- CPN1 (carboxypeptidase N subunit 1)
- PRLH (prolactin releasing hormone)
- BCL2L10 (BCL2 like 10)
- PPARGC1A (PPARG coactivator 1 alpha)
- KHSRP (KH-type splicing regulatory protein)
- POMT2 (protein O-mannosyltransferase 2)
- FNDC11 (fibronectin type III domain containing 11)
- GBX1 (gastrulation brain homeobox 1)
- CFAP45 (cilia and flagella associated protein 45)
- CAST (calpastatin)
- EVX1 (even-skipped homeobox 1)
- HTR1A (5-hydroxytryptamine receptor 1A)
- FAM182A (family with sequence similarity 182 member A)
- SOAT2 (sterol O-acyltransferase 2)
- ZP2 (zona pellucida glycoprotein 2)
- TSNAXIP1 (translin associated factor X interacting protein 1)
- TBXT (T-box transcription factor T)
- ADM2 (adrenomedullin 2)
- CCT8L2 (chaperonin containing TCP1 subunit 8 like 2)
- ENPP1 (ectonucleotide pyrophosphatase/phosphodiesterase 1)
- SPR (sepiapterin reductase)
- LRRC36 (leucine rich repeat containing 36)
- DNAH9 (dynein axonemal heavy chain 9)
- GUCA1B (guanylate cyclase activator 1B)
- DUSP13B (dual specificity phosphatase 13B)
- SPTB (spectrin beta, erythrocytic)
- LHX3 (LIM homeobox 3)
- IL6R (interleukin 6 receptor)
- MROH7 (maestro heat like repeat family member 7)
- NGRN (neugrin, neurite outgrowth associated)
- CRCT1 (cysteine rich C-terminal 1)
- MMACHC (metabolism of cobalamin associated C)
- PRSS50 (serine protease 50)
- COX6A2 (cytochrome c oxidase subunit 6A2)
- MASP1 (MBL associated serine protease 1)
- DNAI1 (dynein axonemal intermediate chain 1)
- GJA3 (gap junction protein alpha 3)
- KMT2D (lysine methyltransferase 2D)
- PRKAR2A (protein kinase cAMP-dependent type II regulatory subunit alpha)
- PDE7B (phosphodiesterase 7B)
- GADD45G (growth arrest and DNA damage inducible gamma)
- SLC19A2 (solute carrier family 19 member 2)
- SLC26A1 (solute carrier family 26 member 1)
- PROP1 (PROP paired-like homeobox 1)
- POLR1B (RNA polymerase I subunit B)
- PNMA3 (PNMA family member 3)
- RRAD (RRAD, Ras related glycolysis inhibitor and calcium channel regulator)
- IL18BP (interleukin 18 binding protein)
- CLDN17 (claudin 17)
- RCL1 (RNA terminal phosphate cyclase like 1)
- NFIX (nuclear factor I X)
- OXCT2 (3-oxoacid CoA-transferase 2)
- GLO1 (glyoxalase I)
- LDB3 (LIM domain binding 3)
- PFKFB4 (6-phosphofructo-2-kinase/fructose-2,6-biphosphatase 4)
- MAST1 (microtubule associated serine/threonine kinase 1)
- AKAP13 (A-kinase anchoring protein 13)
- LPP (LIM domain containing preferred translocation partner in lipoma)
- ARHGAP17 (Rho GTPase activating protein 17)
- PODNL1 (podocan like 1)
- ARNT (aryl hydrocarbon receptor nuclear translocator)
- KRT85 (keratin 85)
- EP300 (EP300 lysine acetyltransferase)
- SUPV3L1 (Suv3 like RNA helicase)
- PRDM12 (PR/SET domain 12)
- CCNP (cyclin P)
- RAB8A (RAB8A, member RAS oncogene family)
- TLE6 (TLE family member 6, subcortical maternal complex member)
- YTHDF1 (YTH N6-methyladenosine RNA binding protein F1)
- FYCO1 (FYVE and coiled-coil domain autophagy adaptor 1)
- ZSWIM1 (zinc finger SWIM-type containing 1)
- RBM12B (RNA binding motif protein 12B)

Decreased expression (69):
- CHMP4A (charged multivesicular body protein 4A)
- SPACA1 (sperm acrosome associated 1)
- MSX2 (msh homeobox 2)
- DZIP1 (DAZ interacting zinc finger protein 1)
- GNAI1 (G protein subunit alpha i1)
- OR2B2 (olfactory receptor family 2 subfamily B member 2)
- PLSCR3 (phospholipid scramblase 3)
- AOC1 (amine oxidase copper containing 1)
- ZNF37BP (zinc finger protein 37B, pseudogene)
- ZFP37 (ZFP37 zinc finger protein)
- FBXO11 (F-box protein 11)
- SLC5A12 (solute carrier family 5 member 12)
- STAT5B (signal transducer and activator of transcription 5B)
- HOXA1 (homeobox A1)
- RGS7 (regulator of G protein signaling 7)
- ST8SIA1 (ST8 alpha-N-acetyl-neuraminide alpha-2,8-sialyltransferase 1)
- IL17A (interleukin 17A)
- DCTN2 (dynactin subunit 2)
- FGF1 (fibroblast growth factor 1)
- GABRP (gamma-aminobutyric acid type A receptor subunit pi)
- SMIM2 (small integral membrane protein 2)
- CYBC1 (cytochrome b-245 chaperone 1)
- MRPS16 (mitochondrial ribosomal protein S16)
- CLEC1A (C-type lectin domain family 1 member A)
- TMC7 (transmembrane channel like 7)
- KCNA4 (potassium voltage-gated channel subfamily A member 4)
- DAXX (death domain associated protein)
- VPS50 (VPS50 subunit of EARP/GARPII complex)
- APAF1 (apoptotic peptidase activating factor 1)
- RAVER2 (ribonucleoprotein, PTB binding 2)
- KL (klotho)
- ZNF157 (zinc finger protein 157)
- GJA1 (gap junction protein alpha 1)
- PREPL (prolyl endopeptidase like)
- LOC100130331 (POTE ankyrin domain family, member F pseudogene)
- KCNJ2 (potassium inwardly rectifying channel subfamily J member 2)
- PRL (prolactin)
- MORC1 (MORC family CW-type zinc finger 1)
- SYCE1L (synaptonemal complex central element protein 1 like)
- MME (membrane metalloendopeptidase)
- GPR85 (G protein-coupled receptor 85)
- EXOSC1 (exosome component 1)
- RAD21L1 (RAD21 cohesin complex component like 1)
- CNTN5 (contactin 5)
- RASSF9 (Ras association domain family member 9)
- PTTG2 (pituitary tumor-transforming 2)
- ACAA1 (acetyl-CoA acyltransferase 1)
- PHC1 (polyhomeotic homolog 1)
- TMEM204 (transmembrane protein 204)
- ADAM12 (ADAM metallopeptidase domain 12)
- ORMDL2 (ORMDL sphingolipid biosynthesis regulator 2)
- PPEF2 (protein phosphatase with EF-hand domain 2)
- RRH (retinal pigment epithelium-derived rhodopsin homolog)
- MROH9 (maestro heat like repeat family member 9)
- DNM1L (dynamin 1L)
- DDIT3 (DNA damage inducible transcript 3)
- POU4F1 (POU class 4 homeobox 1)
- LGSN (lengsin, lens protein with glutamine synthetase domain)
- KPNA4 (karyopherin subunit alpha 4)
- KRTAP9-9 (keratin associated protein 9-9)
- CTAGE1 (cutaneous T cell lymphoma-associated antigen 1)
- MMP13 (matrix metallopeptidase 13)
- PARP11 (poly(ADP-ribose) polymerase family member 11)
- IFNA8 (interferon alpha 8)
- GPR6 (G protein-coupled receptor 6)
- ZMIZ2 (zinc finger MIZ-type containing 2)
- FOXE1 (forkhead box E1)
- N4BP3 (NEDD4 binding protein 3)
- FAM149B1 (family with sequence similarity 149 member B1)
